# LJP006 HS578T 3H-palbociclib-10

Organism: Homo sapiens
Source: Enrichr library LINCS L1000 Chem Pert
Set type: genes differentially expressed after treatment with a drug or compound
Resource: https://clue.io/

Up-regulated or higher (19):
- CHAC1 (ChaC glutathione specific gamma-glutamylcyclotransferase 1)
- CHST15 (carbohydrate sulfotransferase 15)
- CXCL14 (C-X-C motif chemokine ligand 14)
- DDIT4 (DNA damage inducible transcript 4)
- FABP4 (fatty acid binding protein 4)
- IGFBP5 (insulin like growth factor binding protein 5)
- KRT23 (keratin 23)
- LGALS3 (galectin 3)
- PECAM1 (platelet and endothelial cell adhesion molecule 1)
- PIK3C2B (phosphatidylinositol-4-phosphate 3-kinase catalytic subunit type 2 beta)
- PRSS2 (serine protease 2)
- PTN (pleiotrophin)
- RPIA (ribose 5-phosphate isomerase A)
- RPS6KA3 (ribosomal protein S6 kinase A3)
- SCGB2A2 (secretoglobin family 2A member 2)
- SOX11 (SRY-box transcription factor 11)
- THAP11 (THAP domain containing 11)
- TIMP3 (TIMP metallopeptidase inhibitor 3)
- XPO7 (exportin 7)

Down-regulated or lower (22):
AQP3 ATAD2 CCND2 CCNE2 CD8A CDC25A COL4A5 CST7 DTL ESRP1 GATA3 GMNN HSPA2 HSPA4L KRT7 MAP7 PBK RAB25 SLC27A2 SPRY2 TESC TRBC1
